Organism: Homo sapiens
Source: Harmonizome dataset Tahoe Therapeutics Tahoe 100M Perturbation Atlas
Set type: drug perturbation
Association: gene-drug perturbation associations by differential expression of gene following drug perturbation
Measurement: gene expression by RNA-seq

Increased expression (100):
COL11A1, COL3A1, ANKRD33B, PEG10, COL5A2, HDAC9, ZEB2, ZC3HAV1, FNDC3A, TSC22D2, FOXP2, HSP90AB1, JMJD1C, APP, ITGAV, PABPC1, ACTG1, CDH6, KMT2E, PRTG, B4GALT5, PCBP2, PCDH18, SAMD4A, UACA,
MEIS2, CDC14A, AKAP9, CHD1, POTEF, CDH10, HSP90B1, RALGAPA1, XPO1, SRPK2, ANKRD12, PICALM, SEMA3C, HIVEP2, ZNF608, SLC2A3, CALR, DST, NCAM2, P4HB, SOX5, TMSB4X, B2M, HNRNPA1, ELF2,
COL1A2, GPBP1, NFAT5, DSCAM, SEMA3A, PDIA6, OSBPL8, KPNB1, NFKBIA, KMT2C, EEF1A1, KDM6A, CAMTA1, NR2F1, SFPQ, HNRNPC, PRKD1, RPL4, LAMC1, LOC102724023, CUL4B, ZNF711, SRP54, PRRC2C, ARID4B,
PCLO, RSRC2, ZNF292, PHIP, UBR5, GLS2, SMARCA5, WNK1, SCN9A, ADAM9, BCLAF1, IFIH1, POLR2A, USP25, DYRK1A, NCKAP1, MAP4K4, UBE2H, EEF2, ZSWIM6, SUPT5H, ERO1A, RAPGEF2, SIPA1L1, UBC

Decreased expression (100):
- IMMP2L (inner mitochondrial membrane peptidase subunit 2)
- GPC3 (glypican 3)
- ROBO1 (roundabout guidance receptor 1)
- CTNNA2 (catenin alpha 2)
- ARHGAP15 (Rho GTPase activating protein 15)
- TOP2A (DNA topoisomerase II alpha)
- RPS27A (ribosomal protein S27a)
- TRIO (trio Rho guanine nucleotide exchange factor)
- CTNNA3 (catenin alpha 3)
- ERBB4 (erb-b2 receptor tyrosine kinase 4)
- RPL37A (ribosomal protein L37a)
- CENPF (centromere protein F)
- MT2A (metallothionein 2A)
- PGAP1 (post-GPI attachment to proteins inositol deacylase 1)
- RPS12 (ribosomal protein S12)
- RAD51B (RAD51 paralog B)
- ADGRL3 (adhesion G protein-coupled receptor L3)
- PPFIBP1 (PPFIB scaffold protein 1)
- IL1RAPL1 (interleukin 1 receptor accessory protein like 1)
- G2E3 (G2/M-phase specific E3 ubiquitin protein ligase)
- METAP2 (methionyl aminopeptidase 2)
- TRERF1 (transcriptional regulating factor 1)
- RPS3 (ribosomal protein S3)
- ATXN1 (ataxin 1)
- RPL23 (ribosomal protein L23)
- PRELID2 (PRELI domain containing 2)
- ADGRG6 (adhesion G protein-coupled receptor G6)
- MTHFD1L (methylenetetrahydrofolate dehydrogenase (NADP+ dependent) 1 like)
- RPL35A (ribosomal protein L35a)
- UTRN (utrophin)
- SGO2 (shugoshin 2)
- TNS3 (tensin 3)
- NRG1 (neuregulin 1)
- SLC44A5 (solute carrier family 44 member 5)
- TMEM131 (transmembrane protein 131)
- CADM2 (cell adhesion molecule 2)
- RBMS3 (RNA binding motif single stranded interacting protein 3)
- SMYD3 (SET and MYND domain containing 3)
- NCOA2 (nuclear receptor coactivator 2)
- ANKRD28 (ankyrin repeat domain 28)
- CENPE (centromere protein E)
- RPS16 (ribosomal protein S16)
- MARCHF6 (membrane associated ring-CH-type finger 6)
- GBE1 (1,4-alpha-glucan branching enzyme 1)
- MAML2 (mastermind like transcriptional coactivator 2)
- RPL18 (ribosomal protein L18)
- TPT1 (tumor protein, translationally-controlled 1)
- GALNTL6 (polypeptide N-acetylgalactosaminyltransferase like 6)
- COLGALT2 (collagen beta(1-O)galactosyltransferase 2)
- CSMD3 (CUB and Sushi multiple domains 3)
- LHFPL6 (LHFPL tetraspan subfamily member 6)
- FRMD5 (FERM domain containing 5)
- KIF4A (kinesin family member 4A)
- RPLP2 (ribosomal protein lateral stalk subunit P2)
- SLC5A3 (solute carrier family 5 member 3)
- CDH4 (cadherin 4)
- MCTP1 (multiple C2 and transmembrane domain containing 1)
- SQSTM1 (sequestosome 1)
- FRY (FRY microtubule binding protein)
- EIF5B (eukaryotic translation initiation factor 5B)
- NEBL (nebulette)
- MKI67 (marker of proliferation Ki-67)
- DARS1 (aspartyl-tRNA synthetase 1)
- ZFPM2 (zinc finger protein, FOG family member 2)
- EXOC4 (exocyst complex component 4)
- CPA6 (carboxypeptidase A6)
- VIM (vimentin)
- KDM4B (lysine demethylase 4B)
- PATJ (PATJ crumbs cell polarity complex component)
- VPS13B (vacuolar protein sorting 13 homolog B)
- SHROOM3 (shroom family member 3)
- SLC25A5 (solute carrier family 25 member 5)
- DLGAP5 (DLG associated protein 5)
- CDK6 (cyclin dependent kinase 6)
- FILIP1 (filamin A interacting protein 1)
- LRRC4C (leucine rich repeat containing 4C)
- KIF18B (kinesin family member 18B)
- CKAP2 (cytoskeleton associated protein 2)
- ARL6IP1 (ARL6 interacting reticulophagy regulator 1)
- CPLANE1 (ciliogenesis and planar polarity effector complex subunit 1)
- NPLOC4 (NPL4 homolog, ubiquitin recognition factor)
- RPLP1 (ribosomal protein lateral stalk subunit P1)
- DCAF6 (DDB1 and CUL4 associated factor 6)
- SPATS2L (spermatogenesis associated serine rich 2 like)
- BIRC6 (baculoviral IAP repeat containing 6)
- AGAP1 (ArfGAP with GTPase domain, ankyrin repeat and PH domain 1)
- PTH2R (parathyroid hormone 2 receptor)
- BRDT (bromodomain testis associated)
- MTIF2 (mitochondrial translational initiation factor 2)
- SLC20A2 (solute carrier family 20 member 2)
- NCOR2 (nuclear receptor corepressor 2)
- TXNRD1 (thioredoxin reductase 1)
- NUSAP1 (nucleolar and spindle associated protein 1)
- RFC3 (replication factor C subunit 3)
- NPAS3 (neuronal PAS domain protein 3)
- ARHGEF4 (Rho guanine nucleotide exchange factor 4)
- ACACA (acetyl-CoA carboxylase alpha)
- TEX11 (testis expressed 11)
- ASPH (aspartate beta-hydroxylase)
- DROSHA (drosha ribonuclease III)

Gene set: Tubulin inhibitor 6_NCI-H661
Tubulin inhibitor 6 perturbation in NCI-H661 cell line (Tahoe Therapeutics)
